# GSE246660 1 V 0 GLYCEROL HUMAN

Organism: Homo sapiens
Source: Enrichr library RummaGEO DrugPerturbations 2025
Set type: genes differentially expressed after treatment with a drug or compound
Resource: https://rummageo.com/

Up-regulated or higher (1251):
AAGAB AAMP ABCF1 ABHD17A ABHD17B ABHD5 ABLIM3 ABTB2 ACD ACER3 ACOD1 ACTMAP ACTN4 ACTR1A ACTR2 ADAMTS6 ADAT1 ADGRE5 ADGRL1 ADI1 ADM ADRM1 AEN AFG2A AGPS
AGTPBP1 AGXT AHNAK2 AHSA1 AIFM2 AIM2 AIMP2 AK1 AK8 AKAP12 AKAP8 AKAP8L AKR1B1 ALDH16A1 ALDH18A1 ALDH5A1 ALG10B ALKBH2 ALOXE3 AMH AMMECR1L ANAPC1 ANAPC5 ANGEL1 ANKFY1
ANKRD18A ANKRD36 ANO3 ANTXR1 ANTXR2 AP1M1 AP2A1 AP2M1 AP5B1 APBB1 APMAP APOL1 APOL2 ARHGDIA ARHGEF1 ARHGEF19 ARID3A ARMC6 ARPC2 ARPC5L ARRDC1 ARRDC4 ASDURF ASF1A ATAD3A
ATF3 ATG101 ATG12 ATG16L1 ATG2A ATG4A ATG4B ATIC ATMIN ATP13A1 ATP5F1B ATP5F1D ATP6AP2 ATP6V0A2 ATP6V0D1 ATP9A ATXN1L AUP1 AVPI1 AXL B3GALNT1 BAG1 BAK1 BARX2 BCAR1
BCL7A BCS1L BECN1 BICD2 BLOC1S2 BLOC1S3 BMAL2 BOD1L1 BOP1 BRIX1 BSG BST2 BTAF1 BTBD10 BTRC BUB1 BUB3 BZW1 BZW2 C19orf25 C19orf47 C2orf69 C3orf80 C8orf33 C9orf78
CAB39 CACTIN CALB1 CAPRIN2 CAPSL CARM1 CARNMT1 CASP8 CBX2 CCDC107 CCDC112 CCDC124 CCDC127 CCDC71L CCDC88A CCDC93 CCL28 CCN2 CCNE1 CCNL1 CCNT2 CCT4 CCT6A CCT7 CD22
CD274 CD2BP2 CD320 CD59 CD83 CDC25A CDC37 CDC37L1 CDCA5 CDH24 CDK1 CDR2L CDYL2 CEBPG CEBPZ CENATAC CENPO CENPT CENPV CEP164 CEP295 CEP55 CEP78 CEP89 CERCAM
CES3 CFDP1 CFLAR CHAF1A CHCHD7 CHMP1A CHN1 CHUK CIAPIN1 CLMB CLPTM1 CLPTM1L CLSPN CMPK2 CMTR1 CNOT11 CNOT9 CNRIP1 CNTNAP3 CNTNAP3B COA7 COASY COL17A1 COL4A6 COLGALT1
COMMD5 COPE COPS7B COPS8 COQ10B CORO1C CORO2A CPEB4 CPLANE1 CPLX1 CPNE3 CPNE7 CRACD CRACR2A CREB1 CROT CRYBA2 CSH2 CTNNBL1 CTSF CTSL CUL9 CWC25 CXCL11 CXCL8
CYB5B CYLD CYP20A1 CYP26B1 DAPK3 DCAF15 DCAF16 DCAF17 DCTN1 DDHD1 DDIAS DDRGK1 DDX1 DDX18 DDX19A DDX27 DDX39A DDX39B DDX49 DDX55 DDX56 DDX60L DEF6 DEF8 DENND2C
DESI2 DFFA DGAT2 DGKA DGKD DGUOK DHODH DHRS2 DHX15 DHX34 DHX40 DKC1 DLX2 DNA2 DNAJA1 DNAJB1 DNAJC10 DNAJC2 DNAJC5 DNAJC9 DNM1L DNMBP DNMT1 DNPEP DOCK4
DPH7 DPM2 DPP7 DPP9 DST DTX1 DTX3 DTX3L DUS3L DUSP12 DUSP7 DYNC1LI2 DYNLL2 E2F4 ECD EDA EDC4 EDRF1 EGR1 EGR2 EHD3 EI24 EIF1AD EIF1AX EIF2AK2
EIF2B4 EIF3B EIF3G EIF3J EIF3K EIF4A3 EIF5 EIF5A2 EIF5AL1 EIF5B EIPR1 ELL ELL2 ELOVL1 EMC10 EMILIN2 ENDOD1 ENTR1 EPDR1 EPOP EPSTI1 ERCC2 ERCC3 ERLIN1 ERN1
ERRFI1 ESAM ESM1 ETF1 ETS1 ETV7 EXOSC2 EXOSC4 EXOSC6 EZR F12 FABP5 FAM120AOS FAM168B FAM171A1 FAM222A FAM78A FANCL FARP2 FARSA FARSB FASTKD4 FBL FBXL15 FEN1
FERMT1 FEZ2 FHL2 FIZ1 FKBP15 FKBP5 FKTN FOS FOSB FOXD1 FOXL1 FOXN2 FRMD6 FRYL FSD1L FTL FTSJ3 FUS FXYD5 FZD4 FZR1 GABBR1 GADD45A GADD45B GALNT18
GAN GARRE1 GART GATAD2A GBP5 GCA GCH1 GCNT1 GDAP1 GEN1 GFOD2 GGACT GIGYF2 GINS2 GINS3 GIT1 GJB2 GLB1L2 GLE1 GLRX3 GLS2 GNA11 GNG10 GNL2 GNPDA1
GOLM1 GORASP2 GOT2 GPX3 GRIN2D GRPEL1 GRWD1 GSDMC GSK3A GSTO2 GTF3C4 GTPBP4 GUF1 H1-2 H2AC25 H2AC6 H2BC11 H2BC12 H3-3B H3-7 H4C15 HACD1 HAP1 HAUS3 HAUS5
HDAC9 HELLS HELZ2 HERC4 HERC5 HERC6 HHEX HIP1 HIP1R HJURP HLA-A HLA-B HLA-C HMG20B HNRNPA0 HNRNPA3 HNRNPAB HNRNPH3 HNRNPM HOMER1 HOOK2 HOXB9 HS6ST1 HSH2D HSP90AA1
HSPA9 HSPB8 HSPBP1 HSPD1 HSPH1 HYCC2 ICAM1 ID2 ID3 IDH3B IER2 IFI16 IFI27 IFI35 IFI44 IFI44L IFI6 IFIH1 IFIT1 IFIT2 IFIT3 IFIT5 IFITM1 IFITM2 IFITM3
IFNB1 IFNE IFT46 IGFBP6 IGSF9B IKZF3 IL17RE IL1RAPL1 IL7R ILF3 ILKAP IMP4 ING5 INSYN2B IPPK IRF3 IRF9 ISCA1 ISG15 ISG20 IST1 ITGA2 ITGA5 ITGA6 ITM2C
ITPR2 ITPRID2 ITPRIP IWS1 JUN JUND KANK1 KARS1 KDELR2 KEAP1 KHK KHSRP KIF11 KISS1 KITLG KLF13 KLF2 KLF4 KLF6 KLHL29 KLK10 KMT2B KPNA2 KPNA4 KRI1
KRT17 KRTAP2-3 KXD1 LAMP3 LAP3 LETM1 LGALS3BP LHX5 LIAS LIG4 LMNB2 LPAR1 LRFN3 LRIF1 LRRC57 LRRC8E LSG1 LSM7 LSR LTO1 LYAR LYPD5 MAEA MAJIN MALL
MAN2B2 MAOA MAP1LC3B MAP3K2 MAP4K4 MAPKAP1 MAPRE1 MARCHF4 MARCHF5 MARCHF7 MARCKSL1 MARS2 MAST4 MAT2A MC5R MCM4 MCMBP MDFI MED22 MED29 MEGF6 MELK METTL8 MEX3D MFAP1
MFGE8 MFSD12 MICOS10-NBL1 MKI67 MLKL MMP28 MMS19 MOB1A MOK MORC4 MPHOSPH10 MPHOSPH6 MPV17L2 MRAP2 MRFAP1 MRFAP1L1 MRM2 MRPL30 MRPL4 MRPL50 MRPL57 MRPS16 MRPS17 MRPS34 MRPS5
MRPS9 MSANTD3 MSH6 MSN MT1E MT2A MTAP MTERF4 MTMR6 MX1 MXD1 MYBL1 MYBL2 MYC MYL9 MYO9B MYORG N4BP1 NAA15 NAA35 NAB1 NAGK NANS NAP1L4 NAPSA
NAT10 NAT8 NAV3 NCAPG NCBP1 NCBP2AS2 NCF2 NCLN NCS1 NDEL1 NDUFA10 NECTIN1 NETO2 NFAT5 NFATC3 NFE2L3 NFKB2 NFKBIB NFX1 NFXL1 NIFK NIP7 NLN NLRP2B NOC3L
NOCT NOL10 NOL6 NOL8 NOLC1 NOMO1 NOP14 NOP2 NOP56 NOP58 NOSIP NPPC NR1H2 NR2C2AP NR2F2 NR4A3 NRBP2 NRP2 NSD2 NSMCE4A NSMF NT5C2 NT5E NTMT1 NTN4
NUDC NUDCD3 NUDT19 NUDT8 NUP188 NUP214 NUP50 NUP62 NUP93 NUP98 NXF1 NXN OAS1 OAS2 OAS3 OASL OAT OBSL1 OCRL ODF2 OGA OGFOD1 OLA1 ORC6 ORMDL1
OS9 OSGIN1 OTUD6B PACRGL PAG1 PAICS PAK1IP1 PALM2AKAP2 PAQR3 PARP10 PARP12 PARP14 PARP6 PARP9 PARVB PBX3 PCBD2 PCGF6 PCLO PCSK5 PCSK6 PCSK7 PDCD11 PDCD1LG2 PDCD2L
PDCD5 PDE3B PDE4A PDE4DIP PDLIM7 PDPR PDZD2 PEBP1 PFKFB3 PFKM PGAM4 PGAM5 PGAP1 PGBD4 PGK1 PHB1 PHKA1 PI4K2A PIEZO1 PIGG PIGW PIK3AP1 PIKFYVE PILRB PIP4K2C
PLAUR PLBD2 PLD3 PLEKHA4 PLEKHO2 PLIN3 PLIN4 PLPP6 PLSCR1 PLXNA2 PML PMP22 PMPCA PMS2 PNO1 PNPT1 PODXL POLE POLE3 POLGARF POLR1A POLR1B POLR1G POLR2A POLR2D
POLR2E POLR3A POLRMT PPAN-P2RY11 PPIF PPIL3 PPM1G PPP1R14C PPP1R15A PPP2R1A PPP2R2C PPP2R2D PPP5C PPRC1 PPY PRDM11 PRDM8 PRDX2 PREB PRELID1 PREX1 PRKAR1B PRKD2 PRMT1 PRMT7
PROCR PRP4K PRPF31 PRPF4 PRPF40A PRPS1L1 PRR15 PSMB7 PSMC4 PSMD1 PSMD14 PSMD2 PSMD5 PSMD7 PSMD8 PSME2 PSME3 PTCD2 PTCD3 PTGER4 PTGES2 PTPN18 PTPRA PTPRB PUM3
QPCT QSOX2 R3HCC1L RAB11FIP5 RAB8A RABEPK RABGEF1 RAD23B RAD50 RAET1L RAI1 RANBP10 RANBP2 RANBP3 RANBP6 RAP1GAP2 RAPH1 RASA3 RASGRP3 RASSF1 RAVER1 RBM11 RBM4 RBM42 RDH13
RELB REXO1 REXO4 RFC3 RFPL4AL1 RFWD3 RGMB RGPD2 RHBDD2 RHEBL1 RHOB RIC1 RIGI RIOK1 RIOK2 RMDN1 RMDN3 RNASEH1 RNASEH2A RND1 RND3 RNF128 RNF14 RNF157 RNF25
RNF34 RNF4 RNF40 RORA RPE RPS6KA4 RPS6KL1 RRM2 RRN3 RRP12 RRP9 RRS1 RSAD2 RSRC2 RTKN RTL9 RTN4 RUVBL2 SAE1 SAFB SAFB2 SAMD4B SAMD9 SAMD9L SAMHD1
SAP130 SAPCD2 SAR1A SART1 SART3 SCAF1 SCARB1 SCD5 SCML2 SCRT1 SDHA SEC14L2 SEC14L3 SELENOI SELENON SEMA7A SEPTIN10 SEPTIN2 SERPINE1 SERPINH1 SERTAD1 SESN3 SETX SF3B1 SF3B2
SF3B3 SF3B6 SFR1 SFTPA2 SGK1 SGTA SH3PXD2B SHFL SHISA5 SHISAL1 SIAE SIGMAR1 SIPA1L3 SIRT1 SIRT2 SKA3 SLBP SLC10A3 SLC12A4 SLC15A3 SLC17A9 SLC22A5 SLC25A2 SLC25A21 SLC25A25
SLC25A28 SLC25A51 SLC26A6 SLC27A4 SLC29A1 SLC29A3 SLC2A8 SLC30A1 SLC30A6 SLC35A4 SLC35C1 SLC35E1 SLC35F2 SLC35F6 SLC35G1 SLC38A1 SLC39A3 SLC48A1 SLC4A7 SLC4A8 SLC5A6 SLC71A2 SLC7A6 SLC8B1 SLCO4A1
SMARCD1 SMARCD2 SMC6 SMG9 SMPD4 SMURF2 SMYD5 SNAI2 SNAPC3 SNAPC4 SND1 SNRNP70 SNRPA1 SOD2 SORCS2 SORD SOWAHC SP100 SP140L SPAG9 SPATS2L SPC25 SPG7 SPHK1 SPOCK1
SPOUT1 SPRYD3 SRBD1 SRD5A3 SRMS SRPK1 SRSF4 SRSF7 ST8SIA4 STAMBP STAMBPL1 STARD7 STARD9 STAT1 STAT2 STEAP1 STIP1 STK10 STK17A STK38L STMN3 STOM STRN4 STXBP1 SUGP1
SUGP2 SUPT5H SURF6 SVIP SYMPK SYNM SYT7 TAC4 TACC1 TACC3 TACR1 TAF1C TAF5 TBC1D14 TBC1D16 TBC1D2 TBCB TBL2 TBX3 TCEAL8 TCOF1 TDRD7 TEDC1 TERF2IP TEX19
TEX261 TFCP2L1 TFE3 TGOLN2 THOP1 THUMPD2 TIMCC TIMM13 TIMM50 TIMM8A TIMP1 TIPIN TM2D2 TMBIM1 TMEM127 TMEM129 TMEM18 TMEM185B TMEM200B TMEM230 TMEM245 TMEM259 TMEM33 TMOD2 TNFAIP1
TNFAIP3 TNIK TNPO1 TNPO2 TOMM34 TOMM40 TONSL TOR1A TOR1B TOX4 TP53INP2 TP53RK TPD52L2 TPM4 TPMT TRAF3 TRIM14 TRIM21 TRIM22 TRIM26 TRIM28 TRIM41 TRIM69 TRIP13 TRMU
TRNT1 TSLIG2 TSLIG3A TSSC4 TSTD2 TTC14 TTC21B TTC39A TTL TTLL11 TUBA4A TUBB2A TUBB3 TUBB4B TWNK TXNDC5 TYK2 TYRO3 TYW1 TYW5 U2AF2 UBAC1 UBAP2 UBE2G2 UBE2L6
UBE2M UBE2S UBXN4 UHRF1 UHRF2 ULBP3 UNC13B UNG UPF1 UPP1 URI1 USB1 USP18 USP32 USP36 USP37 USP39 UTP15 UTP4 VANGL1 VCP VEGFC VMA21 VPS18 VPS33A
VPS4A VWA5A WAPL WARS1 WDFY2 WDR33 WDR35 WDR4 WDR43 WDR5 WDR62 WDR75 WHAMM WIZ XAB2 XAF1 XPO1 XRCC5 YJU2 YKT6 YWHAQ ZBTB43 ZBTB6 ZC3H15 ZC3H18
ZC3HAV1 ZDHHC11 ZDHHC6 ZFP3 ZFP36L2 ZFP41 ZFYVE27 ZFYVE9 ZIK1 ZMIZ2 ZMYND19 ZNF10 ZNF101 ZNF107 ZNF121 ZNF134 ZNF135 ZNF142 ZNF146 ZNF17 ZNF254 ZNF260 ZNF274 ZNF283 ZNF296
ZNF302 ZNF317 ZNF367 ZNF37A ZNF416 ZNF417 ZNF418 ZNF431 ZNF473 ZNF480 ZNF506 ZNF518A ZNF525 ZNF526 ZNF528 ZNF544 ZNF551 ZNF561 ZNF562 ZNF566 ZNF577 ZNF578 ZNF584 ZNF585B ZNF587
ZNF615 ZNF622 ZNF626 ZNF629 ZNF649 ZNF7 ZNF700 ZNF721 ZNF726 ZNF746 ZNF75A ZNF761 ZNF77 ZNF772 ZNF787 ZNF805 ZNF841 ZNF845 ZNFX1 ZNG1A ZNG1B ZNG1E ZPR1 ZRANB1 ZSCAN18
ZSWIM8

Down-regulated or lower (1762):
CHRNB1, NR2F1, AGFG2, RNPC3, TRMT2A, BACE2, CTNND1, FAAH2, CHMP4B, ATG9B, ZNF532, EIF2A, FDPS, PYGO2, SDR16C5, ZBTB22, SMARCC2, CFAP73, ANK3, SFT2D2, FSTL1, RAB13, ZNF76, ATP6V1E1, RALGAPA2,
YY1, UBA5, COMT, ENC1, DUSP18, CDC42SE1, MORF4L2, EIF4H, RHOBTB2, MTX1, RPRD1A, SMIM29, ITGB8, QSER1, CCNJL, IDH2, GALE, CD99, ADAMTS15, ERP29, DCDC2, GABARAP, NEK6, FUBP1, SALL4,
HPS4, FCHSD1, SNRPD3, GSTP1, SACK1E, MSMO1, TWSG1, TMEM106B, ENSA, AFAP1L2, HDAC5, LRIG3, ERBIN, ZNF395, PLEKHS1, MANSC1, TMUB1, PANK3, HSBP1L1, NOTCH2, TMEM80, MAL2, SQSTM1, ASPM, ICOSLG,
ZNF83, MGST1, CKS1B, CREG1, CAV1, C6orf132, PIAS3, PCM1, KHDRBS1, FZD6, CDYL, MIDEAS, ADCY6, TAF5L, TBCE, PFKP, YY1AP1, RPS27, SERINC3, UTRN, ZBTB38, SC5D, PPP1R9A, WDR17, KRT15,
HDAC8, H6PD, C1D, PAX3, ZNF512B, ADM2, ITGA3, PRIM1, PLAT, DLG1, SMAD3, NCK1, DDTL, KLHL2, S100A10, TNIP1, TJP3, G3BP2, HMCES, CNOT6, NDUFS2, MINDY1, APP, PLOD2, CHMP1B,
FAM50A, NAALADL2, QARS1, ERMP1, HEBP2, PDE9A, TNFRSF10B, PIK3C2A, TNFRSF1A, TPM3, NBPF11, MRTFB, PTER, SLTM, PROSER2, LASP1, GPX8, JPT2, CLK4, LOC112694756, PLXNA1, TMEM183A, ZNF592, SLC15A2, HSP90B1,
PLXNB2, ZNF281, ANKRD22, TCF7L2, RAB4A, TNFRSF6B, NBPF10, TRIM2, B4GALT3, GBP2, KYAT3, MAP7D3, VNN1, SLC44A1, ATP11C, ATP2A2, NDST1, TBC1D10A, SINHCAF, ANO9, CDC45, SIPA1L1, TMA16, RAB3IP, STK24,
FAM117A, UBE2J1, BTBD1, KRT7, YES1, MBD1, DCAF6, LTA4H, MAP3K21, SLC35G2, MID1IP1, ADNP2, TNFRSF21, ANXA11, PCDHB16, TFAP2A, PCSK9, ANP32E, HIBADH, RPL5, CDV3, CAV2, PMPCB, CFAP410, METTL23,
CASD1, RMP64, EWSR1, ARHGAP5, HOXA3, GSR, MBNL3, TMEM234, HSPA1B, MED15, KCTD20, UBE2Q1, TBC1D1, NUFIP2, BAIAP2L1, ALDOC, PTK2B, UPK2, RAB2A, PITPNB, CSDE1, IL36RN, CCNI, DNAJC18, RNF44,
CYB561A3, TMX3, SLC29A2, CIITA, RPN1, CLIP1, MB, DHCR7, TMEM135, SPNS2, GRK3, PLEKHA6, PALS1, EPB41L1, LIF, PADI2, F11R, ATP13A3, SRP9, MYH14, ATP1B1, MDK, COG2, PROM2, RTCB,
NTPCR, NSDHL, CEMIP2, CARD16, RNF138, NUCB2, CTDP1, ACACA, KCNMB4, SUDS3, RSPH3, CDK19, SLC12A8, TMEM63A, OTUD7B, ALDH9A1, ECH1, SEC24D, MSL2, PLS3, SERPINA5, GORAB, GOLPH3L, EHD2, IGBP1,
ZNF687, ARRDC2, TMEM67, FAR1, F3, SUCO, RAD21, MMD, PMAIP1, SHANK2, ZNF24, LPAR5, CD46, SYNE3, TCAF2, ADNP, PIR, ZNF609, ERGIC1, PHF21A, RCC1, PUDP, ANKRD33B, PFKFB2, ZNF496,
JMJD8, YIPF5, HRNR, EEF1A1, ADAM9, ARPIN-AP3S2, PBX1, CBX5, PEAK1, ZNF236, GRHL2, TULP3, TMEM41B, EPN3, RING1, VAT1, BHLHE40, CYB561, SOAT2, TTK, KATNAL2, MROH6, ST13, EPS8, DARS2,
GUCD1, LHFPL2, SNX7, MUSK, HPS3, KANSL1, PTTG1IP, SETDB1, IL23A, GNB1, RUSF1, HYAL2, DGCR2, CSRP1, EPHX1, SNX1, POGLUT3, CEP44, VEGFB, IRF2BP2, NFIX, SPRED1, ADIPOR1, TPGS2, ZNF322,
GALNT15, RAP1A, PRAG1, RNF185, RAB29, FAM81A, LRP10, CYRIB, DCBLD2, CD74, LMO4, PMEPA1, H1-0, RNF115, MYL12A, CNN3, SHMT2, L3MBTL3, ATG3, ARHGEF2, SSH3, ZBTB18, KLHL20, ZBTB11, MPZ,
TXNRD2, NCOA2, ASAP1, PDGFC, PACSIN2, TMED7, MPZL1, G2E3, AAK1, CCDC68, TM4SF1, LGALS3, APH1A, PPP1CC, SMAD4, GATAD2B, WWTR1, TRAPPC8, TRERF1, BIRC3, MILR1, AJUBA, PLEKHA5, GSTZ1, ARHGAP26,
TNS3, PPP2R5A, DCAF11, PNPLA3, NLRP10, AMACR, NCAPD2, IGF2R, RAB5B, TGFBI, FOXO4, IFT56, RNASEL, SH3BGRL3, KTN1, FECH, TOMM70, ABCB7, ZNF516, CCDC117, ARK2N, APLP2, PEX19, FUT8, UBD,
CSF1R, TMC6, TPCN1, MARCKS, NPTN, DNAJC13, RAB12, JTB, PLS1, ACADVL, WDR7, ATF4, DTX4, PKM, NR3C1, MORF4L1, TXNRD1, CAMK2G, TMEM192, LMBR1, ANXA1, MYO1B, TCAIM, DSTYK, EPHA2,
ITGAV, SMIM1, AHCYL1, TSEN15, REXO2, MOAP1, TRAF4, C15orf40, SERPINA1, ENOSF1, ZWINT, RAPGEF2, ZBTB7B, AP1AR, IDH1, RDH11, MBTD1, SKAP1, ALG14, ARB2A, CASTOR2, NIT1, CTDSP2, SLC39A10, CDC50A,
IFNGR2, TEF, RABGAP1L, MAPK6, TNRC18, NBPF19, GRB7, TANGO2, TPRN, ESRP1, TSNAX, FOSL1, ELF3, ARRB1, MBD4, ALDH6A1, SOS2, SLC39A8, SPIDR, IDS, DEDD, TP53BP1, DSG2, CYB5A, TMED5,
SCAMP3, SRPRB, CNN2, GOLGA4, APPL2, MUC20, SS18, THOC1, ARF3, DHTKD1, CRACR2B, ZNF148, PHLPP1, ATP8B1, CTIF, DDAH2, MICAL3, EIF2D, UBN1, LITAF, ANO6, LTBR, SNAP47, B3GALT4, ARHGAP27,
SSR2, TARS2, ODF2L, INPP4B, BTBD8, ATP11A, NUP133, LIMK1, HNMT, ELFN2, KAT6B, CNDP2, ZBTB4, SLC9A7, MAZ, LARP7, ITGB1, RXRB, MAN1A2, NARS1, TMSB4X, RTTN, CLDN7, GDPD3, ERMAP,
GNG12, GLYAT, BIN1, SLC44A3, ZBTB41, ANO1, ARMCX5, PRSS22, UFL1, MAP3K1, NOTCH2NLB, SLC35H1, SLC25A36, TTC3, LGALS12, AGRN, SLC25A24, CABIN1, USP25, ESYT1, ATRX, NIT2, ZNF219, HMBS, GNPAT,
CTSO, RNF10, SLFN11, KIF13B, ADAM10, GALNT9, RHOA, TRIM29, PRSS12, CHMP2B, ARPC1A, BROX, ZC3H11A, CD47, CDC42SE2, TYMS, LPCAT4, IRF2, MAPRE2, NDC80, PDGFB, RUVBL1, ZSCAN30, EXOC5, RCOR3,
OGT, MECP2, ETFDH, CD2AP, IVNS1ABP, COPG1, NIBAN2, CLDND1, TOR1AIP1, SLC37A2, RBM47, TUT4, LTBP1, SERPINB6, BAZ2A, CLSTN1, MAP2K1, PPARA, ABHD11, ARHGEF11, TRIM5, LPIN2, SNX27, PARP4, FAM135A,
METTL9, HSPA1A, PTK2, USP32, FGD3, SLC39A1, TRAPPC11, COL4A4, PRDX5, NEDD4L, ARPC1B, RBFA, CAPN2, NAA50, APH1B, CD9, ALPK3, H1-10, ARID1B, GABRE, LEPROT, INTS3, GINS1, SYNGR2, STK39,
FGFBP1, CD109, ST14, GLMP, KLK6, ZNF41, VIRMA, AHDC1, TAPBP, KALRN, SDCBP, CDC25C, ITGB5, IGSF3, GRAMD1C, ACAD9, ZNF740, ACBD3, MSI2, PRKCSH, RAB11FIP4, YWHAH, SMIM22, SLC38A1, ATF6,
PJA2, COQ5, NCOA3, MAML2, RIMKLB, HMGA2, ACADSB, SLC27A1, SF3B4, CLDN3, VASP, HNF4G, HACD2, BPTF, STAG2, TPR, CRYBG3, MGAT4B, USP3, LRATD2, CUEDC1, SPPL2A, PFN2, DSTN, ARF1,
EPS8L2, LGR4, PRRG1, SEC31A, CLMN, TDRKH, PHF3, PATZ1, ARPP19, RFX7, GNS, GRK2, ACSS2, A2ML1, GSK3B, ZNF358, MAGED1, SBF2, KCTD14, SUMF2, SLC4A11, RHNO1, CDC42BPA, AIF1L, CUL4B,
LZTFL1, FBXL14, LARS1, C1QTNF6, TFAP2C, VSIG10, ARF6, SCARA3, SNAPIN, CLDN4, ESYT2, RANBP1, FAM107B, TARS1, PRNP, CCDC152, PDZK1IP1, MCL1, CD81, HCN3, NDRG3, NEK7, UHMK1, MYO5B, VPS72,
RAB11A, BCL2L11, COTL1, SHMT1, TNFAIP2, OSCP1, KIF14, H3-3B, RIMS2, SLC40A1, AGO4, SLC25A1, REPS1, FUCA1, IFT122, NOTCH3, SLC7A11, OR2I1, LMO7, ARHGAP29, PTBP2, ABHD4, LRP12, HSPG2, ERG28,
NHSL3, OXSR1, PHIP, C18orf54, GALNT2, MKRN1, RUNX2, RHOBTB3, LTBP3, RAB11FIP1, PRKAG2, GPAA1, CRACDL, MDFIC, MPHOSPH9, CEACAM19, SERINC2, NUDT16, S100A14, ADIPOR2, SLC49A4, MALT1, SHROOM3, IRF2BPL, C5orf15,
PLAU, SEPTIN11, TTLL12, RITA1, C1orf35, JUP, AKT3, CHD3, PMVK, XPOT, UFC1, CRKL, BBX, CTNNBIP1, POGZ, BCAT1, RELCH, TEAD3, FLOT1, AMOT, CELSR1, RREB1, IGF2BP2, STIM1, MANEA,
TTC9, SRGAP2C, KLF12, WWP1, THEM4, COG7, HIPK3, GALNT12, COXFA4L3, GSTK1, EEF1G, PCCB, MPP7, TLCD4, KAT2B, S100A11, MDM4, ACLY, AURKA, ZNF737, SLC45A3, SEMA4B, HNRNPA1, TMEM254, PROS1,
TNFRSF10D, SQLE, LRRC1, LPP, SDE2, CDC42EP1, HSD17B7, DENND2D, OSMR, MBD6, BPNT1, F2R, TMEM170B, RAB7A, COPS6, SREBF1, PTEN, ECHDC2, NQO1, TMT1A, DAG1, APEX1, GALNT1, PGLS, THBS1,
SCGB1D1, PIP5K1A, PRR11, CEP57, THOC5, SMG5, TIFA, C2CD2L, CALHM2, BCR, DAND5, PTPRK, LMAN1, SNAP23, EIF3E, USO1, FGFRL1, DHPS, BTBD7, PTGR3, THRB, SLC39A7, PRR14L, MOV10, RFX3,
COPA, RBM23, ITGB6, KCTD3, PRSS8, CCDC6, SH3TC2, YARS1, TIMM21, MEF2D, CNOT12, PRMT6, VARS2, LAMB1, HSD17B8, ARID4B, ARSD, STX3, AP1B1, CREB3L4, FBXL17, PEX2, LAMC2, BLACAT1, PRKAR1A,
RRP15, STRN3, TMCO1, ZCCHC2, AARSD1, NEBL, C1orf116, LAMA5, PPP1R15B, SLIT2, IGF2BP3, VAPA, CDK2AP2, MTFP1, DNPEP, RPSA, RASSF7, CALR, RB1CC1, PAPSS2, SLC12A2, RNF11, PCYT2, LRRC58, IRF6,
USP6NL, ACTN1, SLC6A9, LLGL2, CERS2, TRIOBP, PEX26, ARHGDIB, DAPK1, U2SURP, TOR1AIP2, LIN9, ITGB4, CAVIN2, SLC25A23, WBP2, PDIA5, ELOVL6, ZMYM2, CCDC102A, HSD17B4, RPE65, LARP1, SEC23A, MED12,
NEK2, DHRS3, MAPK3, RNPEP, SH3D19, YOD1, MRPL3, DBNDD2, SLC25A6, USF3, HMGCS1, PYROXD1, CASK, UBASH3B, PTGES, VPS4B, SLC2A4RG, CHURC1-FNTB, KCNK6, ZNF212, MVK, PHLDA3, BRWD3, GTF2I, SPINT1,
SPECC1, FNBP1L, SYS1, RYK, UFSP2, ACSL1, ZDHHC20, RPL4, TMEM106C, SNX18, PLPP6, UBQLN4, TRIQK, ZDHHC23, GNAQ, SLC50A1, POGK, C1orf56, NFATC4, CCNG1, GOLGB1, BTN3A2, DOCK5, ZNF75D, MTUS1,
ATRN, TIMP2, CCNG2, CAPN8, RTL10, SYDE1, SYT15B, ARID1A, PATJ, LMBRD1, NAA60, CALB2, ALPK1, PEAR1, SVIL, ARFGEF1, ERAP1, PDCD4, PDPK1, COMMD2, CMTM8, RBM8A, NUP210, VGLL1, RHOD,
ZNF429, ILF2, NPEPPS, PNPLA2, UBE2L3, SGSM2, DEPDC1, METTL25B, RDX, HAX1, COPB2, JADE1, GYS1, EVI2B, GAS6, BCL11B, ASPH, SEC61A1, TBC1D23, EPS15, ZXDC, ARHGEF17, ENAH, TBL1X, TFRC,
PHGDH, LBR, SLC35B2, XRN1, IQCK, PRCC, WWC2, PBXIP1, SERP1, KLHDC3, UPF2, ELP2, GRAMD2B, YPEL3, TOX2, DRC8, CXCL5, ATP2C1, SORBS2, PDE5A, PCDHB11, FBXO32, GALM, SLC39A11, CCNY,
ALOX5, MYZAP, IL4R, GSTT2B, PDLIM5, PADI1, DIPK2A, NUBPL, CREBL2, BTC, TMEM9, GOLM2, NCSTN, TP53BP2, SGPL1, LPGAT1, E2F5, CFH, NBR1, SCNN1A, INHBE, C1orf21, ZNF407, ANAPC15, MINDY2,
CDC73, LGALSL, MFSD1, KDSR, ADGRF1, PCDH1, TRMT10C, WDR73, RPL3, TCEA1, DUSP6, ATP5PB, FKBP1A, RAB15, FZR1, DCK, ZFYVE19, MSLN, TAF6, SYCP2, SRGAP2, CARHSP1, ALDH3B1, RFX5, GAMT,
ATF6B, PLEKHA2, LTAP1, CDCA3, PEA15, DENND1B, KMT5B, TOMM20, GUSB, HMGXB4, PPP1R9B, MYLK, IDI1, PLP2, MAPK13, FRMD5, KCNN4, CFAP97, LIPG, ZDHHC13, SNTB1, PSAT1, STAG3, TLE5, RTN3,
HOMER2, UBQLN2, CLIC4, SERPINA2, LMNB2, TXNL4A, SH3BP5L, SNX6, ATP9B, SFTA2, TMED10, DOP1B, UBE4B, NDRG1, CARMIL1, MTREX, MCM7, TARBP1, COMMD10, DAB2, CLIC5, FBXO7, TM7SF3, FAM20B, CYP51A1,
KPNA1, RRAS2, PHF1, ADAMTSL4, NAXE, TINAGL1, SMARCB1, FDFT1, G0S2, MAGED2, TSTD1, TBCEL, SNX5, EEIG2, GTF2A1, DDX19B, CLDN9, C22orf39, GTF3C3, RAB25, IL38, CFAP126, PPL, LONP1, IPO9,
AMOTL2, COX17, PCNP, SEMA3B, TUG1, DYM, SH3BGRL2, RALGPS2, SH3RF1, RGL2, EPRS1, PLEKHG6, ZBTB14, MPC2, CLIC1, ONECUT2, PIK3C3, COPG2, LAMC1, SOCS3, SMIM14, LPIN1, GPR87, CYB5R1, DDX17,
SMAD2, AGK, SELENOT, BNIP3L, SNX4, MGAT4A, MRPL9, CAMSAP2, GABPA, YBX1, DDO, ARHGAP40, PCMTD1, TFG, UGCG, COBL, PDIA4, HSPA5, ABCD3, CTNNA1, NANOS1, MTA3, PKN2, GPT2, CCDC50,
EIF3L, ACTG1, LDHA, SERTAD4, DAGLA, RAB27B, DSC3, BCL9, TTC17, DTD1, QSOX1, KIAA1671, PMF1-BGLAP, YAP1, SERPINB1, EXD3, DDR1, TAF15, CEP97, CHCHD4, MRPS14, ANKRD28, CLK3, BID, PI4KA,
PRUNE1, CA13, MAPK1, MIA3, MRPL48, PTPN14, EFHD2, RASSF3, MTDH, DCAF7, CPNE1, NHERF2, MBNL1, TMEM219, P2RY2, PGAP4, DDX60, CTDSPL, PIK3C2B, ACVR2B, ENO2, FAM110A, KIF3B, IQGAP3, ATXN1,
PNRC1, UBE2H, ADAM28, NECTIN4, NOXA1, HMGN2, PPP2R5C, FBP1, ADAMTS12, DHFR, NANOS3, TCF12, MGST3, AEBP2, PCOLCE2, MDM2, ERO1A, KCTD1, TBL1XR1, SMCHD1, CHSY1, DELE1, RCN1, HAUS4, DDIT4,
GSTM4, SEC14L2, SF3A1, SLC44A2, EEIG1, PIK3IP1, HMGCR, DCPH1, RAD51C, RAP2A, NPAS2, LDLR, DAZAP2, MAP3K4, FN1, ZNF362, TUFT1, ANXA3, FAT1, PRG2, IKZF2, KIAA0930, SND1, ABCC3, DPYD,
CENPF, ECE1, MSH5, RSL24D1, CTTNBP2NL, RNF6, SEL1L, PRSS16, THBS3, CBX7, ORAI3, SOAT1, MPG, STK40, DHCR24, IER3IP1, DOK7, TMC5, RABL3, FHIP1A, LMNA, HS2ST1, PACSIN3, SEPTIN9, KHNYN,
VSIR, PDIA3, CTNNB1, MACC1, CACNB3, CDK18, B4GALT1, C3, AQP3, ZFP36, NIPSNAP1, DNMT3L, DRAP1, SLFN13, MESP1, ASH1L, APOBEC3B, TMEM97, PTPRJ, TGFB2, OCLN, XBP1, ANKRD12, TMEM45B, RUMY2,
PLBD1, ARRDC3, ZMYM4, MUC1, GLUL, ELF4, ATXN10, GBA1, SLC43A3, SERPINB8, MUC4, MYO6, PPP3CA, GAB2, HMGB2, PI4KB, TIPRL, KRT19, BAZ2B, UBAP2L, STAU2, PBK, EPHB4, ARV1, TSPYL1,
IARS2, SLITRK5, KRT18, BRPF3, AFDN, TOPBP1, EFNA1, HDGF, CDS2, CLCN3, CA9, SPTLC3, EIF3F, RBBP8NL, EPB41L2, OAZ1, SCAPER, NUCKS1, PLK1, AZGP1, CHEK2, SEC14L1, TRIB3, KCNIP3, SELENOF,
EDEM1, DLGAP3, DDX59, RAB40C, FGF19, KLHL22, UBE2E3, TRIM56, INO80C, EDEM3, CENPU, SUN2, FNDC3B, RAC2, SEMA3E, PISD, AK4, ZNF827, DCUN1D1, GULP1, ALAS1, WWC3, TXNL1, CTSS, SORL1,
CES2, PARP1, TACSTD2, AGAP1, MBNL2, RBL2, PIK3CB, ETV4, ECM1, GGPS1, EMP1, MYCBP2, PBDC1, DCAF8, MCAM, NT5C, CGN, PRRC2C, CARD10, SKIC3, SLC2A1, SYNGAP1, CORO7-PAM16, MRPL24, PRPF38B,
USP13, SOCS6, ST6GALNAC5, EAPP, RANBP9, CXXC1, FZD2, INAVA, PTGS1, GALNT10, ARL6IP4, CHML, ETV6, SPIN4, SPCS3, FXR1, RBBP7, PRKCH, BCL2L13, VEGFA, DVL2, SCEL, CCDC14, PALLD, NUF2,
DESI2, HMGN3, SLC39A6, TAB3, IQCB1, STEAP4, SAMD12, ST3GAL1, PABPC1, ABTB1, MRPS21, HBP1, EIF2S3, EIF4B, BAG6, RARG, SREBF2, PTPN2, FAM168A, SRRD, UCK2, ST3GAL4, ASXL1, EIF4EBP1, AADAC,
TGM2, NEDD4, RORA, S100A9, RHOF, ANXA9, YWHAE, ZNF367, RDH5, TRAM1, RASA2, RNF145, RPRD2, NHLRC3, OAZ2, RPL15, PRICKLE1, MSL1, GPRC5B, TMBIM6, ETV5, FAXDC2, GTPBP6, PYCR2, UGT2B4,
ATP5F1A, ATL2, ERC2, ZMAT2, WDR26, NLRP4, PLEKHA7, UBALD2, ABHD16A, DRAM2, ARHGAP18, PTPRH, ADSS2, FGD2, KLHL24, DDAH1, HIRA, AREG, TMEM39B, PIK3R4, KCNH8, MIB1, AURKAIP1, GID8, MRPS27,
TRNP1, TMPRSS4, CEP20, CKLF, ATP2B1, SYT12, PACSIN1, GOLGA2, PKP2, PPIL2, SLC20A2, AGPAT3, TMCC3, SCFD1, HEG1, FBXO34, SGF29, ARFGAP3, TMEM63B, CDKN2B, CRABP2, AHCTF1, SCCPDH, INF2, TMPO,
ERBB2, TMC4, RASSF10, PRTFDC1, TKT, SLC41A3, CALCOCO2, PGBD2, ZNF644, HDHD2, TOP2B, CD55, ALCAM, SOX13, CCND2, GNAS, GALNT5, SPECC1L, MMAB, DPEP2, RNF13, PARD6B, SNUPN, WNT7B, HP1BP3,
ATP6V1C1, SMAP1, UNK, CHTOP, P3H2, AFG3L2, TM7SF2, BCKDHB, ZMYM3, HNRNPH2, ACBD6, ATP6V1A, FASN, SLPI, INSIG1, PRKAA1, LCN2, TMEM168, PPP2R3A, STARD4, LMNB1, SRGAP2B, SH3GLB1, JCAD, KDM5B,
DSE, RASGRF1, MPP3, PGAP3, DENND11, RNF2, WAC, SENP7, STX6, LGALS1, KCTD17, RMND5A, SATB1, RPS6KA3, NBPF14, RPL17-C18orf32, ATPAF1, CANX, SIX4, DEK, PSMD4, FLOT2, PIGN, LYPLA1, KIAA0319L,
FAM3C, MTMR3, OSTC, PHLDB2, BATF, EIF3H, NPC2, ERBB3, MYO15B, METTL4, MVD, SDHC, FOXQ1, SUCLG2, C1RL, KRT80, NFYC, RB1, MEX3C, MED14, GALNT3, PCBP2, HFE, F2RL1, VPS45,
SLC66A2, CEP192, PAPOLA, PBX2, MED13L, SLC16A5, CREB3L2, CSNK1G3, TRIB2, FAM114A1, ARHGAP12, WSB2

Study: GSE246660
